CPC012 PHH 24H-BRD-A51777634-10.0
Homo sapiens, Enrichr library LINCS L1000 Chem Pert

Set type: genes differentially expressed after treatment with a drug or compound
Resource: https://clue.io/

Up-regulated or higher (56):
ABCA4 ADH5 AKAP13 AP3D1 ARHGAP19 ARHGAP22 ARHGAP28 ARHGAP33 ASMTL ATP11A BAZ2A BBS4 BIRC2 CARMIL1 CDKN1C CEP104 CEP68 CEP72 CETN1 COL19A1 COX7C CREB1 CROCC DCAF11 DEFB1
DNAH6 EDDM3B EFCAB11 EIF1AX EIF5A ENSA EPAS1 EPHB2 FAIM FLJ42627 GNL3L GRN GTF2H3 H4C4 HBB HEMK1 HERC6 ID3 ID4 JPT2 KCNJ12 MIA2 MIR9-1HG MYBL2 PODNL1
PSMB8 PTK2B PYCR1 SLC2A6 SLC5A6 SPAG7

Down-regulated or lower (39):
- AP2B1 (adaptor related protein complex 2 subunit beta 1)
- COX7A2 (cytochrome c oxidase subunit 7A2)
- LAMB4 (laminin subunit beta 4)
- BEND5 (BEN domain containing 5)
- CNOT4 (CCR4-NOT transcription complex subunit 4)
- BNC2 (basonuclin zinc finger protein 2)
- SCP2 (sterol carrier protein 2)
- KNOP1 (lysine rich nucleolar protein 1)
- EML3 (EMAP like 3)
- CIB2 (calcium and integrin binding family member 2)
- SDHAF3 (succinate dehydrogenase complex assembly factor 3)
- BAD (BCL2 associated agonist of cell death)
- SLC26A1 (solute carrier family 26 member 1)
- CDK1 (cyclin dependent kinase 1)
- ADSS2 (adenylosuccinate synthase 2)
- RPL18 (ribosomal protein L18)
- ACTL7A (actin like 7A)
- DNMT3A (DNA methyltransferase 3 alpha)
- INTS9 (integrator complex subunit 9)
- APRT (adenine phosphoribosyltransferase)
- APOF (apolipoprotein F)
- HK1 (hexokinase 1)
- OPRM1 (opioid receptor mu 1)
- DNAJB2 (DnaJ heat shock protein family (Hsp40) member B2)
- CENPC (centromere protein C)
- FST (follistatin)
- SNX13 (sorting nexin 13)
- PLA2G4A (phospholipase A2 group IVA)
- USP14 (ubiquitin specific peptidase 14)
- P4HA2 (prolyl 4-hydroxylase subunit alpha 2)
- DPY19L2P2 (DPY19L2 pseudogene 2)
- RETREG2 (reticulophagy regulator family member 2)
- LGMN (legumain)
- RFPL2 (ret finger protein like 2)
- TMT1A (thiol methyltransferase 1A)
- CHL1 (cell adhesion molecule L1 like)
- GABBR1 (gamma-aminobutyric acid type B receptor subunit 1)
- TCF12 (transcription factor 12)
- ANAPC5 (anaphase promoting complex subunit 5)
